# IRF5

Organism: Homo sapiens
Source: Enrichr library LINCS L1000 CRISPR KO Consensus Sigs
Set type: genes differentially expressed after knockdown, knockout, mutation or overexpression of the named gene
Resource: https://maayanlab.cloud/sigcom-lincs/#/Download

Up-regulated or higher (245):
FKBP11, SYNM, ABCA2, APOD, TSPAN4, TTC38, PHLDA2, CXCL13, BCHE, KIF5B, ARFGAP1, NNMT, PAEP, NUBP2, MAP7, TNK2, RNASE1, PRDX4, REXO2, CNPY3, PCNA, TBCD, BCAT2, TNC, TNS3,
DEGS1, SCGB1D2, KIAA0930, KDM5D, NOTCH1, C6, REEP1, PON1, RPRD2, MKNK1, DLC1, LMNA, LAMB2, PGGHG, SERPINF1, SLCO2B1, SDC3, PCOLCE, TPSAB1, DMPK, TMEM158, TES, CD9, FADS2, MEST,
CD320, ANKRD10, NECTIN2, GAL, FEN1, KANK2, KLRK1, ELOVL5, ELN, STK25, FLOT1, ACIN1, ZBTB20, MAF, PERP, RAMP1, CP, VPS16, PMP22, COL16A1, RHBDF1, CYP1B1, SETBP1, IFI6, RGL1,
FN1, CENPB, ZCCHC2, MTA1, KCTD5, PDGFRB, KCNN2, NUPR1, COLEC12, TYMS, KIFC3, PLD3, KLC1, PLA2G7, KANK1, WWP2, KRT14, PTP4A3, RGS5, FASN, STEAP3, DHX15, RIN2, TSPAN12, YBX3,
TIMP3, FBLN2, PTN, ABL1, C1QB, SIGLEC1, PXN, CLDN4, HSPB8, DSP, LY6E, ADGRF5, IGFBP3, SLC4A2, MCOLN1, AHNAK2, CHI3L1, CCL19, SPRED2, TOMM40, POSTN, DNMT1, GNA11, AKAP9, SFRP4,
CTSK, MICAL1, CYP2D6, ACADVL, FIS1, EML3, TUBB4B, EHD2, AKT1, AGAP1, MLLT3, NOTCH2NLA, HOPX, SERPING1, NDUFV1, TGM2, PLA2G4C, SFTPA2, MYO6, SFTPB, CD81, ATP1B1, PLAAT3, ITGA7, TCF4,
TGFB1I1, PCLAF, SCGB2A2, SIDT2, COL7A1, PXDN, POLR2L, CDKN2A, TCTA, SPON2, C1QA, IDH3B, SLC22A1, HMGB3, CYB5A, MBP, KEAP1, CMTR1, KCND3, CDK2AP1, PLCB3, DDAH1, CD163, AK1, MCM7,
GLA, RBPMS, IPO13, PMF1, SNRNP70, GRAMD4, PLCH1, CD14, TGFB3, GGA1, TIMM22, NVL, AR, OAS3, RRAGA, ARHGEF12, UBR4, PPP1R14B, STAB1, SAMD4A, ITGB5, CRY1, WDR7, VEGFA, PDGFRL,
CYTL1, PLEC, IGFBP1, SLIT2, SLC29A1, SFN, AZGP1, SPINK2, TDO2, TPSB2, TRRAP, AKR1C1, RPS4Y1, NCOR2, SPRY1, TRIO, HPGD, EMP3, E4F1, STK26, AKR1C2, NAPA, GUSB, AKR7A2, DDX39A,
AMDHD2, SLC20A1, DAPK1, ITGB2, MELK, MMP1, COL3A1, DPP4, CTSD, P4HTM, LDOC1, CCR1, CAPN2, ASPN, MICALL2, MLPH, TACC2, RBFOX2, AGRN, SSBP2

Down-regulated or lower (245):
DCK, HSD11B2, SP140L, BEX4, CD27, SET, FZD6, ROBO1, NUDT21, BIRC3, PPID, HACD3, ANXA3, CADM1, CSTA, TOX, PCP4, TSPYL5, DEFB1, SLC39A4, BEX1, TIMM9, MNDA, SERPINB1, PADI2,
PAK1, MS4A3, CANX, CLEC2D, DOK5, KPNA4, F2RL1, PIGP, CA2, HSPD1, TNFAIP3, SELL, FHIT, SH3GLB1, NAB1, GSTM3, SLC15A2, MSMO1, DAXX, MT2A, GALNT6, GASK1B, NEBL, GEMIN2, AZIN1,
MPO, LCN2, DAZAP2, ENTPD1, GALNT12, PRKCQ, FBXL5, GALNT3, S100P, PLPBP, CYP4B1, CSGALNACT1, RMND1, SPRR3, MT1HL1, TFF1, EIF5A, FOLR1, RAB11FIP1, CXCL8, RNASET2, GDI2, ID1, LMO4, CDCA4,
IFI16, GPC3, CFD, PIP5K1B, DLST, RNF167, ID3, ZNF652, MGAM, TPM4, YWHAZ, ID4, SH3YL1, ZNF165, SCG5, YPEL5, SLC2A10, PI3, UCP2, TMEM243, EXOC5, DLK1, CTSS, CDKN1A, CAMK2N1,
S100A12, CHEK2, PPP2R3C, FCN1, USP46, TXNIP, PARM1, SERPINA1, F3, ATP5PD, PELI2, CYBA, DHRS2, CASP4, MT1E, SLC35A3, SORL1, STAR, SLC12A1, CFI, TPK1, TPD52L1, TCEAL2, MAP1LC3B, LY96,
RGS10, MDFIC, MT1F, WIF1, ALDH3B2, KIF5C, NMU, CD200, ZFAND1, ASH2L, DIRAS3, TMPRSS4, MDK, ITPR1, CEBPG, ABHD10, EIF2S3, NMI, MATR3, ARHGAP15, RSL1D1, FXYD3, PCLO, CDC42, IL6ST,
CNN2, ADD3, PKIA, MARCKS, CD40, FGFR2, UMOD, PRPF4, GPM6B, KRCC1, MT1G, ASAP1, GCA, ADI1, DKK1, DHRS3, ANXA1, RBP1, BTG3, DIAPH2, PDP1, ADPRM, NCOA4, LTF, CPE,
KCNJ16, ZNF430, IGFBP2, TCF21, ALCAM, CEMIP, B3GALNT1, MAN1A1, MT1X, FHL1, PHLDA1, TCN1, OLFM4, MMD, MKNK2, YIPF5, MRS2, SKAP2, PDIA3, NTRK2, LYZ, NMRK1, TGFBR2, ARMCX2, TSPAN31,
PTGS2, ELANE, GATM, AKAP12, EVI2A, KLK10, MAT2B, ELF1, RCN2, ERP44, GNAQ, CALB1, SST, MAL, PCSK1N, ZNF140, CPVL, PDE4B, ESRP1, NDUFB5, TACSTD2, SMAP1, CCNG1, CXCL12, GTPBP8,
LY75, FGF13, KRT19, NRN1, DUOX2, DKK3, GLIPR1, TSPAN8, EAPP, IL2RG, MT1H, AK4, CLIC3, PTGER4, GCH1, HBB, PTBP3, ERAP2, ISG20, ARHGEF3
